Genes Down-Regulated In Expression In Drosophila S2 Line Encoding Toxic Repeat-Containing dsRNA GSE42910
Homo sapiens, Enrichr library HDSigDB Human 2021

Study: GSE42910
Set type: gene signatures collected for Huntington's disease research
Resource: https://www.hdinhd.org/

Genes (171):
CTDSP1, ATP9B, UGT1A5, CCNA2, INSC, DNAJC16, MAP3K13, RCOR2, TUBB2A, PPP3CB, MPV17L2, MYO1D, MSRA, LDHAL6A, PGD, B3GNT4, TUBB, UBE2Q2, CPT1C, RNF148, PGLYRP2, UROS, CHTF18, FRMPD4, RIN2,
RNF149, TRIM67, SLC25A25, CTDSP2, TBXAS1, FBXL4, ODC1, EFHD2, LYZL1, PRDX6, OPA3, HES1, ATP9A, SAXO1, SLC2A14, MYO1C, RNF150, AAAS, ROBO1, UBE2Q1, GADD45B, GSTZ1, TUBB2B, RELB, PCK2,
JUN, CASZ1, MPC2, PHOSPHO1, CTDSPL, KDSR, CPB1, HSPA1B, NSMCE1, JUNB, REL, RNF128, LDHA, INTS12, PARK7, RNF133, SLC2A3, CCNA1, LDHC, NAXD, AZIN1, DDC, SLC2A1, MOGAT2, PGLYRP3,
UGT1A4, AURKC, PGP, UQCRHL, UGT1A3, ZFAND5, PIGK, GPD1, LDHAL6B, MFSD11, PCK1, GPD1L, EFHD1, NINJ1, SLC12A8, PDF, LALBA, AWAT2, AGPAT4, MYO1H, NCAM1, AZIN2, TMEM231, APMAP, LDHB,
FST, IMPA2, EXD1, SPDEF, RELA, ECPAS, PGLYRP1, SLC24A4, MOGAT1, JAGN1, GADD45A, LYZL2, CDC50A, UGP2, GRIK2, SLC26A11, CPT1A, AGPAT3, NOP10, D2HGDH, PIGA, NFKB1, OPN4, LITAF, DAB2,
PHACTR3, JUND, FCHSD2, ABCB1, RASL10A, ABCB4, RASL10B, HSPA1A, HSD17B8, TRIM9, RCOR1, HSD17B14, ZNF235, HSDL1, ERG, TUBB4B, PPP3CA, PHOSPHO2, FAM135B, RNF130, RCOR3, PDXP, UQCRH, LYZL4, SAXO2,
NCAM2, ASNS, FCHSD1, TADA2A, CBL, PGLYRP4, FAM135A, MOV10, CPT1B, MYO1G, PGGHG, CROT, KCNJ2, PHACTR2, GRIK1, PPP3CC, ACP7, SCAP, SLC7A4, SLC25A34, GADD45G
